Gene list: phenacetin-3992
Species: Homo sapiens
Database: Harmonizome dataset CMAP Signatures of Differentially Expressed Genes for Small Molecules
Set type: small molecule perturbation
Association: gene-small molecule associations by differential expression of gene following small molecule perturbation
Measurement: gene expression by microarray

Increased expression (95):
TAAR5, DGCR5, AZGP1, ZNF639, MTUS1, RHOBTB3, IRF4, PLA2G5, HIPK3, HECW1, MDM4, NTN1, CD209, DST, RAB11B, CYP2A6, CDK2, SFI1, TRMT44, CAVIN1, UST, TRAPPC9, TLE4, LARP4B, PHKG1,
QPCT, SMCP, SLC1A2, OPA3, PIK3IP1, BEND5, NEU3, NFKBIB, COL14A1, SLC4A3, RPL10L, RPL35A, INSR, KCNJ15, SULT1E1, OBSL1, CRHR2, PRKCI, MDM2, RNF39, ZNF440, FRMD4A, ARVCF, SLC11A1, CXCL5,
OPRPN, RUNX1, KIAA0408, TADA2A, CCL11, CFAP68, YES1, GC, KIF1C, CST1, NPR1, TNFRSF11B, ADARB1, ESRRA, RNASE2, PRKCQ, CEACAM7, TRA2A, GATM, BLTP1, RFX2, SCARF1, FCGR2B, IL12B, TRIM3,
MYOZ3, TRPM3, CCL2, ENPEP, ATP11A, XYLB, C1orf54, RPS4Y1, PHF1, HOXA4, SYMPK, CCDC134, CCDC30, PKD2L2, ANK2, STAT4, POM121, PKNOX2, COL19A1, TNFSF4

Decreased expression (98):
CNTNAP3B, PCOTH, OLFML3, MACF1, MSANTD2, POMT2, SLC36A1, PLEKHA6, ZNF37BP, SH3TC2, ADGRE2, EXOC6B, MAGEH1, AGMAT, MN1, KLHL28, BATF3, ZNF141, PLCB3, ERN2, SLITRK5, ZNF606, ERAP2, PPCDC, MGC12488,
SKI, SLC4A8, H2BC15, WNT1, GPRASP3, STAG3, KCNJ8, R3HCC1L, DCAF4, GRM4, EHF, PRSS53, PHKG2, SLC3A1, NRTN, ADGRG2, PLXNB3, HHAT, FBXW7, STAC, PAQR6, CLDN15, ZNF10, HDHD3, ZNF286A,
CCS, RPP25, FAM186A, DNAL4, WFDC2, GRAMD1C, GPATCH2L, SETD6, ZNF273, FLT4, CXCL2, IL17RB, CLUHP3, PMCH, SLC16A6, CPLANE1, RSPH14, TMEM212, ZNF268, TENM4, SSTR4, CPED1, ZNF702P, CHPF, TUT1,
PAIP2B, WDR33, ARC, EGLN3, HOXC4, OR2F1, B4GALNT1, SLC75A1, SLC46A3, GDAP1, TXK, UBTD1, IL11RA, ACTG2, LMTK1, FBXL7, DNAH7, RNPEPL1, CHMP6, MFSD6, CILK1, H2AC11, MYO1F
